CPC007 A375 24H-mls-0390982-10.0
Homo sapiens, Enrichr library LINCS L1000 Chem Pert

Set type: genes differentially expressed after treatment with a drug or compound
Resource: https://clue.io/

Up-regulated or higher (23):
- PIGH (phosphatidylinositol glycan anchor biosynthesis class H)
- XBP1 (X-box binding protein 1)
- LHCGR (luteinizing hormone/choriogonadotropin receptor)
- AOX1 (aldehyde oxidase 1)
- GTF3C2 (general transcription factor IIIC subunit 2)
- SMC1A (structural maintenance of chromosomes 1A)
- NRG1 (neuregulin 1)
- CCND1 (cyclin D1)
- PTK2B (protein tyrosine kinase 2 beta)
- JPT2 (Jupiter microtubule associated homolog 2)
- ARMC9 (armadillo repeat containing 9)
- PPP6R1 (protein phosphatase 6 regulatory subunit 1)
- SYK (spleen associated tyrosine kinase)
- AQP1 (aquaporin 1 (Colton blood group))
- IPO9 (importin 9)
- HNF4G (hepatocyte nuclear factor 4 gamma)
- BICD2 (BICD cargo adaptor 2)
- EHD1 (EH domain containing 1)
- CERS4 (ceramide synthase 4)
- DHRS7 (dehydrogenase/reductase 7)
- IFT81 (intraflagellar transport 81)
- FAM149A (family with sequence similarity 149 member A)
- PPIC (peptidylprolyl isomerase C)

Down-regulated or lower (24):
- APC2 (APC regulator of Wnt signaling pathway 2)
- ARHGAP33 (Rho GTPase activating protein 33)
- ATP6V0E1 (ATPase H+ transporting V0 subunit e1)
- B3GALT2 (beta-1,3-galactosyltransferase 2)
- CACYBP (calcyclin binding protein)
- CD3E (CD3 epsilon subunit of T-cell receptor complex)
- CD80 (CD80 molecule)
- CHRNE (cholinergic receptor nicotinic epsilon subunit)
- CIZ1 (CDKN1A interacting zinc finger protein 1)
- CLTA (clathrin light chain A)
- CNPY2 (canopy FGF signaling regulator 2)
- COCH (cochlin)
- COL4A3 (collagen type IV alpha 3 chain)
- CYP2E1 (cytochrome P450 family 2 subfamily E member 1)
- DNAH3 (dynein axonemal heavy chain 3)
- DRAP1 (DR1 associated protein 1)
- DYRK1B (dual specificity tyrosine phosphorylation regulated kinase 1B)
- EID1 (EP300 interacting inhibitor of differentiation 1)
- EPS8L2 (EPS8 signaling adaptor L2)
- HAX1 (HCLS1 associated protein X-1)
- HBB (hemoglobin subunit beta)
- ITCH (itchy E3 ubiquitin protein ligase)
- KLC2 (kinesin light chain 2)
- NPM1 (nucleophosmin 1)
